Organism: Homo sapiens
Source: Harmonizome dataset CM4AI KOLF21J CRISPRi Gene Perturbation Atlas
Set type: gene perturbation
Association: gene-gene perturbation associations by differential expression of gene A following perturbation of gene B
Measurement: gene expression by RNA-seq

Increased expression (237):
SLC6A7, MSC, LRG1, GYPB, NUGGC, GFI1, HAS1, MS4A18, KCNE4, FABP12, CLEC5A, TMEM191B, OSR2, UCN, CDH5, SPINK6, TXNDC2, TXNDC8, TNNI1, SOX14, OR2B6, GLYAT, RASA4B, MEIKIN, C8orf74,
MAS1, NMUR1, TDO2, TMEM132C, KIAA1755, FGF7, PRSS21, HOXB1, DSPP, DCST1, MYL4, ETV2, GNRH2, SPINK14, OXT, HLA-DRB5, IL2RA, TRPC5OS, AVP, PGBD4, UBE2NL, GRP, ZC3H11B, SLC6A5, COXFA4L2,
SQOR, NECTIN4, MT3, GBP6, MCHR2, STX11, C1QTNF9B, RDH8, MYEOV, MYPN, H3-5, GUCY1A1, CIMIP7, REELD1, C8orf90, CIMAP1B, H3C14, SMIM31, CBY2, CFAP97D1, MINAR2, CBLIF, GATA6, SAMD15, CATSPER3,
TEX101, RHOXF2, ACHE, KLHL33, LIPJ, ATP13A4, ATP13A5, PLVAP, TMPRSS11F, CACNA1S, AWAT1, C6, GSC, CDKN2A, RASAL3, C1QTNF1, SLC9A3, RANBP2, SH3TC1, MIA, PDE1B, TNFRSF13B, LANCL3, CCDC154, SLC6A17,
TRADD, NPFFR1, SERINC4, NPBWR1, PCDHGA4, C8orf89, FBXO41, HMGCS2, WFDC1, KAZALD1, KCNA6, HSD17B13, EHF, RETNLB, CXCR4, HSPA14, DUOX2, SCML4, TTC16, PRPH, SVOP, RGS4, OTP, WNT10B, PCDH20,
LRRN4, CXorf58, EOMES, EVI2A, CD28, HIGD2B, OR4D2, ITGA11, ARL13A, TPPP3, SIGLEC15, B4GALNT1, OTOP2, HLA-DQB2, SLC6A20, OR52N2, LIMS3, ZPLD1, CCL5, TGM5, PHOSPHO1, SPNS3, ADRA1B, FOSB, ANKRD62,
ABCD2, SERPINB8, DMBT1, ABCA13, RERGL, OR56B4, NUTM2B, AZIN2, LRRC32, SLC34A3, LRCOL1, CEACAM21, IL37, RHAG, SERPINC1, PCDHGB5, KCNK15, TAS2R43, APOD, LINC02983, OAF, SLC16A9, CHM, SNAPC5, XRCC6,
CCDC146, PCBP1, DHFR, HTR1B, MMADHC, IGFBP3, NHS, RALY, COX7A1, LGALS14, SCRIB, DOC2A, SLC5A4, RUNDC1, SLC25A48, LAPTM4B, PPARGC1A, FLI1, USP1, ELP6, SMDT1, KCNA5, RIN1, HADHA, CCDC61,
PCED1A, RCBTB2, GTF3A, C5orf58, SIX5, PEMT, VPS37B, AFG2A, PPT1, RIT2, GAR1, MYCT1, MN1, PPP2R2C, MRPL37, SLC38A5, ARL10, DRG2, GPR139, PLPBP, STK38, NKTR, PTTG1IP, CHN2, VCAN,
ALPL, ZNF621, LRRC37B, MARCHF6, RPP21, SYVN1, FBXL16, SALL4, PA2G4, DAAM2, SPRYD4, CFAP144

Decreased expression (105):
INSYN2B ADORA2A NHLH1 TMPRSS5 CSPG5 SLC20A1 FIBCD1 HPCAL1 UTF1 ARHGEF38 VPS28 BCAN MIX23 KCNB1 CACHD1 ANO5 MICALL1 OAS3 LOC390937 LOXL4 AGTR1 GRM6 NR3C1 CRYGN PRDM16
TNFSF4 ZNF492 HEATR9 CFAP45 FRK MB DEPP1 STYXL2 DUSP8 GABRR2 CXCR2 CNTF HSPB9 ACSM1 GH1 FUT3 MST1 PLGLB1 PITPNM2 BOLA3 FAM53B MRPL13 SYNPO2L OLIG1 GRB2
LIPT2-AS1 CD38 CCDC82 CTDP1 CLCC1 NCAM1 SLC19A3 CAMK1D RALA ABTB2 PLIN4 LOC112694756 TTC29 ECEL1 ARHGEF39 VIRMA KIF5A ABCD1 PRR11 KCNJ2 NDST1 RPS4X NCR3LG1 SPX ACTC1
ESD TMEM63C MVB12A MITF GZF1 RNF141 HINT1 IGSF10 PLK5 HTR3E NDC80 KCNH7 SPOCD1 PSMB4 CLCN7 MAP1LC3B ANKRD36C HPRT1 TMEM91 TNK1 TMEM81 STAU2 SLC2A13 NOL6 MAPT
FUT9 PHTF1 IP6K1 POMT1 CHMP6

Gene list: PI4K2A
phosphatidylinositol 4-kinase type 2 alpha. Phosphatidylinositolpolyphosphates (PtdInsPs) are centrally involved in many biologic processes, ranging from cell growth and organization of the actin cytoskeleton to endo- and exocytosis. PI4KII phosphorylates PtdIns at the D-4 position, an essential step in the biosynthesis of PtdInsPs (Barylko et al., 2001 [PubMed 11244087]).[supplied by OMIM, Mar 2008] (NCBI Entrez Gene Database, 55361)
